Cwr22Rv1 Following Shrnf8 Dht GSE149581 1
Homo sapiens, Enrichr library RNAseq Automatic GEO Signatures Human

Study: GSE149581
Set type: genes differentially expressed between conditions of a GEO RNA-seq study

Up-regulated or higher (250):
TMEM131, COX10, CKB, UBA1, HBA1, DGAT1, RAPH1, NAPRT, SH3PXD2B, RP11-795F19.5, LAMP1, ZNF143, TNNT1, ZNF512, MAML1, PCDHB14, AP000344.4, PCNX1, PRORSD1P, SLC26A1, CYP4A11, RPL7A, RASGEF1A, TESK2, GMCL1P2,
RP13-1032I1.10, NUDT16L1, CALR, EIF6, PLXNA2, PXDC1, PIM1, IDUA, PIK3R4, GLUD1P2, SNAP91, ARHGEF34P, MOSPD3, TMCC3, ADGRF5P1, ZNF653, RPL18A, EIF1, WASH2P, MATK, SRSF7, GP6, GAPDH, MAN2A2, HTR3A,
FASN, CXCL13, SLC47A1P1, DRD4, AP3M1, HMGCR, CASP7, TASOR2, NEU1, MEN1, PDE6D, ASTE1, NAP1L3, STK16, HSPA1B, ST3GAL3, CCDC159, ATP8B1, RUMY3, FGL1, ZNF547, RP11-1280N14.3, TUBB, MUC5AC, ADCY10,
THAP9, DDTL, PNCK, ZNF792, RP11-550A18.1, ADAM22, RP11-178D12.2, BOK, MAST2, RP3-337H4.6, RP1-47A17.1, SLC19A1, B3GNT3, KREMEN2, APLN, MAPK1, PDE5A, ARGLU1, ANKHD1-EIF4EBP3, MED31, CD9, PCSK2, WASH7P, ZNF48, MAP1S,
BSG, PIK3R5, CDK5R2, TP53BP1, SUPT6H, BEND3P3, LAMB2, RIMS4, BTBD8, SSC4D, ZFPL1, LMF2, NT5DC2, SEC24C, GEMIN4, DHX15, RP4-816N1.8, KCND1, RP11-1035H13.3, COL7A1, ARHGEF11, GNRH2, SMG1P3, KIFC1, ACO2,
SUPT3H, SMARCD3, DISP3, NISCH, IRF2BP1, ATP8A1, SLC7A6, ELOVL1, CLSTN1, SFR1, DUSP9, FAM174C, PRTG, SSR2, PHF2, UBC, NFKBIL1, TCOF1, TKT, CUX2, HSF4, ADSS2, BOLA1, PPA1, PTBP1,
ACTL6B, GBF1, AP2B1, AMFR, ZNF689, CCDC89, CHKB-CPT1B, PI4KAP1, PHKG2, ADAMTS13, FUT6, NOD1, ADAR, B4GALT6, ZNF816, SH3BGRL, FAM27E3, TMEM121, ZNF595, TMX3, CLDN4, TRAP1, SMN1, FGF7, UNC119,
SPINT1, ZZEF1, DCHS1, TBC1D3L, YPEL2, TMEM242, AC240274.1, KB-1269D1.8, TAF6, CTC-359D24.3, DCLRE1B, ASF1B, PARK7, AKAP11, RGS7, ARHGAP19, ABHD16A, SMAP1, CCT3, EVI2A, MDH2, TWNK, TCF12, PLS3, KRT18,
E4F1, C19orf44, CD151, RAB40A, C8orf76, RWDD2A, CYC1, AMDHD2, SYNM, RPS27, RP11-762I7.5, SYVN1, ITPR3, ZNF112, SLC16A8, RP11-551L14.8, ATP6AP1, TMSB10, TSSK4, WDSUB1, CYFIP1, ENPP4, ZDHHC7, RP5-966M1.6, IGBP1,
ADIPOR1, ZNF695, SMARCD1, SLC37A3, GPHRB, ZNF511, TEX22, EEF2, PEG10, DUSP2, CAD, CTD-2369P2.12, VGF, GPS1, DPCD, PDF, FAAHP1, EPS8, SLC35B2, ZBTB6, GLYR1, HID1, LRRC45, SMIM10L2A, DMRT3

Down-regulated or lower (250):
ABCD1, ABHD1, AC013461.1, AC026248.1, AC097721.1, ACSF3, AGO3, AHI1, AKAP9, ANKHD1, ANKRD18A, ANKRD20A11P, ANKRD20A2P, ANKRD20A5P, ANKRD22, AP000769.1, ARHGEF10, ARID1A, ARID2, ARL5A, ARPC2, ATG12, ATP11A, ATRX, BORCS7,
BRD3, BZW1P2, C11orf58, C2CD3, CA12, CALM1, CCDC122, CCDC18, CCNI, CDS1, CENPE, CEP135, CFAP44, CFLAR, CHGA, CHMP3, CICP27, CNNM1, CNTN4, COPG2, COQ2, CPT1A, CTD-2514C3.1, CTDSPL, CTR9,
CXADR, CYP4A22, CYSLTR1, DAAM1, DARS1, DENND2B, DENND5B, DHFR, DLG1, DNAJC1, DZIP3, EEA1, EI24, EID1, EIF2AK2, EIF2S2, EIF5B, ENAH, ERGIC2, ESF1, FAM111A, FAM133B, FAM3A, FBXO15, FBXW7,
FKBP10, FOXO3, FOXP1, FRG1, GABRB2, GEMIN2, GLTP, GORAB, GVINP1, HDHD3, HES1, HMCES, HMMR, HSP90AA1, HSP90B1, HYCC2, ICA1, ICA1L, IL6R, KIF6, KLF7, KRR1, KTN1, LIMS1, LITAF,
LPP, LRRC58, LRRCC1, LYRM7, MAB21L3, MAGI3, MCM8, MINDY2, MPV17L, MRPL4, MT-ATP6, MT-ATP8, MT-CO2, MT-CO3, MT-CYB, MT-ND1, MT-ND2, MT-ND4, MT-ND5, MT-ND6, MTDH, MTHFD2L, MTMR7, MTO1, MTRNR2L1,
MTRNR2L11, MTRNR2L12, MTRNR2L6, MTRNR2L8, N4BP2L2, NAA15, NAA35, NAIP, NAP1L1, NBPF25P, NDUFA7, NFIA, NFX1, NIPBL, NKAP, NONOP2, NUCB2, ONECUT2, PABPC1, PEAK1, PEBP1, PGGT1B, PGPEP1, PHF20L1, PHIP,
PIGM, PLCG2, PLLP, POLR2F, POM121L7P, POTEC, PPP3CA, PPP6R2, PRPF40A, PRRC2C, PTMA, PUM1, PUS7L, RAB11FIP1, RAB30, RASA4, RBBP6, RBM41, RBPJ, RDH11, RDH5, REPS1, REV1, RNF214, RP11-1023L17.2,
RP11-124L9.2, RP11-382A20.3, RP11-500M8.7, RP11-777B9.5, RPAP2, RPL30, RPL34, SCNM1, SGO1, SGO2, SHOC2, SIPA1L1, SKA2, SLC16A6, SLC16A6P1, SLC17A5, SLC2A11, SLC30A7, SLC38A7, SLC4A1AP, SLTM, SNRPB2, SNX18P3, SOD2, SORL1,
SPATS2L, SPOP, SRRM1, SRSF11, SRSF4, ST3GAL1, ST3GAL2, STRBP, SULT1A1, SURF6, TENT5A, TGFBR3, THUMPD1, TMEM170A, TMEM184C, TMEM245, TMEM87A, TMT1A, TNRC6A, TOMM22, TOX3, TRIM11, TRIM33, TTC7B, UBE2E1,
UBE3A, UBLCP1, UQCRH, USP47, VCL, VPS35, WHAMMP3, WIPF2, XRCC2, YIPF4, YIPF6, YWHAB, YY1, ZBTB20, ZBTB43, ZNF292, ZNF397, ZNF429, ZNF430, ZNF506, ZNF703, ZNF791, ZNF814, ZNF91, ZNG1C
